Organism: Homo sapiens
Source: Harmonizome dataset Tahoe Therapeutics Tahoe 100M Perturbation Atlas
Set type: drug perturbation
Association: gene-drug perturbation associations by differential expression of gene following drug perturbation
Measurement: gene expression by RNA-seq

Increased expression (100):
- SUPT5H (SPT5 homolog, DSIF elongation factor subunit)
- PTMA (prothymosin alpha)
- UACA (uveal autoantigen with coiled-coil domains and ankyrin repeats)
- ZNF292 (zinc finger protein 292)
- OGA (O-GlcNAcase)
- SEPTIN9 (septin 9)
- MYH9 (myosin heavy chain 9)
- NPM1 (nucleophosmin 1)
- FBL (fibrillarin rRNA 2'-O-methyltransferase)
- FMNL2 (formin like 2)
- SMAD3 (SMAD family member 3)
- ATP13A3 (ATPase 13A3)
- CRIM1 (cysteine rich transmembrane BMP regulator 1)
- ANLN (anillin, actin binding protein)
- AFAP1 (actin filament associated protein 1)
- SPAG9 (sperm associated antigen 9)
- EEF1A1 (eukaryotic translation elongation factor 1 alpha 1)
- MATR3 (matrin 3)
- HSP90AB1 (heat shock protein 90 alpha family class B member 1)
- ADAM17 (ADAM metallopeptidase domain 17)
- XPO1 (exportin 1)
- ARRDC3 (arrestin domain containing 3)
- GOLGA4 (golgin A4)
- TPM3 (tropomyosin 3)
- USP3 (ubiquitin specific peptidase 3)
- DDIT4 (DNA damage inducible transcript 4)
- ESYT2 (extended synaptotagmin 2)
- P4HA1 (prolyl 4-hydroxylase subunit alpha 1)
- CDK19 (cyclin dependent kinase 19)
- NAP1L1 (nucleosome assembly protein 1 like 1)
- SPATS2L (spermatogenesis associated serine rich 2 like)
- KTN1 (kinectin 1)
- UBA2 (ubiquitin like modifier activating enzyme 2)
- HNRNPR (heterogeneous nuclear ribonucleoprotein R)
- GPRC5A (G protein-coupled receptor class C group 5 member A)
- RERE (arginine-glutamic acid dipeptide repeats)
- SUCO (SUN domain containing ossification factor)
- RNF145 (ring finger protein 145)
- YWHAQ (tyrosine 3-monooxygenase/tryptophan 5-monooxygenase activation protein theta)
- VEGFA (vascular endothelial growth factor A)
- MYBL1 (MYB proto-oncogene like 1)
- YAP1 (Yes1 associated transcriptional regulator)
- PCBP2 (poly(rC) binding protein 2)
- BIRC2 (baculoviral IAP repeat containing 2)
- CCNL1 (cyclin L1)
- SREK1 (splicing regulatory glutamic acid and lysine rich protein 1)
- EIF3A (eukaryotic translation initiation factor 3 subunit A)
- DCBLD1 (discoidin, CUB and LCCL domain containing 1)
- UBA6 (ubiquitin like modifier activating enzyme 6)
- NUP58 (nucleoporin 58)
- TNIP1 (TNFAIP3 interacting protein 1)
- RBPJ (recombination signal binding protein for immunoglobulin kappa J region)
- KDM2A (lysine demethylase 2A)
- PNISR (PNN interacting serine and arginine rich protein)
- KMT2E (lysine methyltransferase 2E (inactive))
- EIF4B (eukaryotic translation initiation factor 4B)
- ASAP2 (ArfGAP with SH3 domain, ankyrin repeat and PH domain 2)
- SET (SET nuclear proto-oncogene)
- SMG1 (SMG1 nonsense mediated mRNA decay associated PI3K related kinase)
- FOSL1 (FOS like 1, AP-1 transcription factor subunit)
- FXR1 (FMR1 autosomal homolog 1)
- YEATS2 (YEATS domain containing 2)
- DNAJC5 (DnaJ heat shock protein family (Hsp40) member C5)
- CHD1 (chromodomain helicase DNA binding protein 1)
- PTPRJ (protein tyrosine phosphatase receptor type J)
- CKAP5 (cytoskeleton associated protein 5)
- SNX14 (sorting nexin 14)
- MED13L (mediator complex subunit 13L)
- USP24 (ubiquitin specific peptidase 24)
- RAB6A (RAB6A, member RAS oncogene family)
- TAF1D (TATA-box binding protein associated factor, RNA polymerase I subunit D)
- PUM2 (pumilio RNA binding family member 2)
- SYNCRIP (synaptotagmin binding cytoplasmic RNA interacting protein)
- KDM6A (lysine demethylase 6A)
- RPL3 (ribosomal protein L3)
- NAP1L4 (nucleosome assembly protein 1 like 4)
- MSN (moesin)
- UGCG (UDP-glucose ceramide glucosyltransferase)
- LUC7L3 (LUC7 like 3 pre-mRNA splicing factor)
- PALS2 (protein associated with LIN7 2, MAGUK p55 family member)
- CTBP2 (C-terminal binding protein 2)
- ZCCHC7 (zinc finger CCHC-type containing 7)
- HNRNPA3 (heterogeneous nuclear ribonucleoprotein A3)
- HNRNPA1 (heterogeneous nuclear ribonucleoprotein A1)
- HPCAL1 (hippocalcin like 1)
- BIRC6 (baculoviral IAP repeat containing 6)
- UBE2O (ubiquitin conjugating enzyme E2 O)
- CASC3 (CASC3 exon junction complex subunit)
- DNAJB6 (DnaJ heat shock protein family (Hsp40) member B6)
- ARHGEF12 (Rho guanine nucleotide exchange factor 12)
- TNRC6A (trinucleotide repeat containing adaptor 6A)
- NAV2 (neuron navigator 2)
- NUP153 (nucleoporin 153)
- FAR1 (fatty acyl-CoA reductase 1)
- KCNMA1 (potassium calcium-activated channel subfamily M alpha 1)
- PDE8A (phosphodiesterase 8A)
- PPP3R1 (protein phosphatase 3 regulatory subunit B, alpha)
- LSM14A (LSM14A mRNA processing body assembly factor)
- NOP58 (NOP58 ribonucleoprotein)
- HELZ (helicase with zinc finger)

Decreased expression (100):
- VCL (vinculin)
- VIM (vimentin)
- GAPDH (glyceraldehyde-3-phosphate dehydrogenase)
- RPS16 (ribosomal protein S16)
- TMSB10 (thymosin beta 10)
- EGR1 (early growth response 1)
- TM4SF1 (transmembrane 4 L six family member 1)
- SCD (stearoyl-CoA desaturase)
- LOC112694756 (uncharaterized LOC112694756)
- THSD4 (thrombospondin type 1 domain containing 4)
- MYO1E (myosin IE)
- EXT1 (exostosin glycosyltransferase 1)
- AKAP12 (A-kinase anchoring protein 12)
- CD44 (CD44 molecule (IN blood group))
- CARD18 (caspase recruitment domain family member 18)
- AHNAK (AHNAK nucleoprotein)
- ACTN4 (actinin alpha 4)
- ERRFI1 (ERBB receptor feedback inhibitor 1)
- HSPA5 (heat shock protein family A (Hsp70) member 5)
- ZSWIM6 (zinc finger SWIM-type containing 6)
- INTS6 (integrator complex subunit 6)
- SLC35F3 (solute carrier family 35 member F3)
- ASNS (asparagine synthetase (glutamine-hydrolyzing))
- MAP1B (microtubule associated protein 1B)
- SAMD4B (sterile alpha motif domain containing 4B)
- GNB1 (G protein subunit beta 1)
- PHLDA1 (pleckstrin homology like domain family A member 1)
- PITPNC1 (phosphatidylinositol transfer protein cytoplasmic 1)
- EGFR (epidermal growth factor receptor)
- RAB7A (RAB7A, member RAS oncogene family)
- UBC (ubiquitin C)
- ZNF780B (zinc finger protein 780B)
- HMGA2 (high mobility group AT-hook 2)
- MED29 (mediator complex subunit 29)
- OSMR (oncostatin M receptor)
- ZBTB20 (zinc finger and BTB domain containing 20)
- EIF4G3 (eukaryotic translation initiation factor 4 gamma 3)
- RPS24 (ribosomal protein S24)
- NUP98 (nucleoporin 98 and 96 precursor)
- NF1 (neurofibromin 1)
- FHL2 (four and a half LIM domains 2)
- MSRB3 (methionine sulfoxide reductase B3)
- ITGB1 (integrin subunit beta 1)
- ZNF644 (zinc finger protein 644)
- MCL1 (MCL1 apoptosis regulator, BCL2 family member)
- TPM1 (tropomyosin 1)
- MTHFD1L (methylenetetrahydrofolate dehydrogenase (NADP+ dependent) 1 like)
- EHBP1 (EH domain binding protein 1)
- SLC7A11 (solute carrier family 7 member 11)
- RPL35A (ribosomal protein L35a)
- PLEKHG2 (pleckstrin homology and RhoGEF domain containing G2)
- BMAL2 (basic helix-loop-helix ARNT like 2)
- SPRED2 (sprouty related EVH1 domain containing 2)
- CTSD (cathepsin D)
- ARL6IP1 (ARL6 interacting reticulophagy regulator 1)
- RASAL2 (RAS protein activator like 2)
- IMMP2L (inner mitochondrial membrane peptidase subunit 2)
- STXBP5 (syntaxin binding protein 5)
- ASPH (aspartate beta-hydroxylase)
- PHF14 (PHD finger protein 14)
- IARS1 (isoleucyl-tRNA synthetase 1)
- HDAC9 (histone deacetylase 9)
- FTL (ferritin light chain)
- ATG7 (autophagy related 7)
- SMURF2 (SMAD specific E3 ubiquitin protein ligase 2)
- ELL2 (elongation factor for RNA polymerase II 2)
- ATM (ATM serine/threonine kinase)
- RSU1 (Ras suppressor protein 1)
- ARIH1 (ariadne RBR E3 ubiquitin protein ligase 1)
- LOC102724023 (glutamine amidotransferase class 1 domain containing 3B)
- EIF1 (eukaryotic translation initiation factor 1)
- AHNAK2 (AHNAK nucleoprotein 2)
- EPAS1 (endothelial PAS domain protein 1)
- SLC38A2 (solute carrier family 38 member 2)
- LPP (LIM domain containing preferred translocation partner in lipoma)
- DST (dystonin)
- NPAS2 (neuronal PAS domain protein 2)
- CD59 (CD59 molecule (CD59 blood group))
- MORF4L2 (mortality factor 4 like 2)
- ATF6 (activating transcription factor 6)
- SMYD3 (SET and MYND domain containing 3)
- ZNF407 (zinc finger protein 407)
- SEMA4B (semaphorin 4B)
- TCF12 (transcription factor 12)
- JUN (Jun proto-oncogene, AP-1 transcription factor subunit)
- CDK13 (cyclin dependent kinase 13)
- CARS1 (cysteinyl-tRNA synthetase 1)
- ZNF546 (zinc finger protein 546)
- PDLIM5 (PDZ and LIM domain 5)
- GOLGB1 (golgin B1)
- VPS13B (vacuolar protein sorting 13 homolog B)
- MCTP1 (multiple C2 and transmembrane domain containing 1)
- CAPZB (capping actin protein of muscle Z-line subunit beta)
- NABP1 (nucleic acid binding protein 1)
- NCOA7 (nuclear receptor coactivator 7)
- UBAP2 (ubiquitin associated protein 2)
- HERC4 (HECT and RLD domain containing E3 ubiquitin protein ligase 4)
- DOCK1 (dedicator of cytokinesis 1)
- NCEH1 (neutral cholesterol ester hydrolase 1)
- RPLP1 (ribosomal protein lateral stalk subunit P1)

Gene set: Rimonabant (Hydrochloride)_PANC-1
Rimonabant (Hydrochloride) perturbation in PANC-1 cell line (Tahoe Therapeutics)
